Organism: Homo sapiens
Source: Harmonizome dataset CMAP Signatures of Differentially Expressed Genes for Small Molecules
Set type: small molecule perturbation
Association: gene-small molecule associations by differential expression of gene following small molecule perturbation
Measurement: gene expression by microarray

Increased expression (99):
ADGRB2 AMFR AP1G2 AP1S1 AP2B1 APAF1 APP ARTN ATF6B ATG9A ATXN2L B3GALT4 B3GNT3 BUB1 C4BPA CACFD1 CACNA1G CD4 CIC CLCN6 CNN1 COL6A1 CORO7 CSPG5 CSTF2T
CTSZ CWF19L1 DTNB DUOX1 DVL3 EMC1 EYA4 FBXW4P1 FCER1A FLJ11710 FZR1 GAS7 GK GMPR GNPTAB GPSM3 GRM7 H4C3 HDAC11 HNF1B HROB IFT27 INE1 IRAK4 IZUMO4
KCNJ5 KCNMA1 MBD2 MED16 MGAT3 MMP14 MOBP MT3 NCAM2 NNAT NPFF NPM3 OR1G1 PADI1 PBX2 PCDHB3 PDE4C PDGFB PDGFRA PDK4 PITX1 PLAAT2 PPP3R1 PRB1 PRKCE
PRPF18 PRRC2B RAPGEF5 RBMS2 RHCE RPL10L RUNX1 SARM1 SEMA5A SERHL2 SH3BP2 SLC35E2A SOS2 STXBP5L TBC1D2B THBD TMEM38B TRMU U2AF2 USB1 VAMP2 VGLL3 ZC3H7B ZKSCAN5

Decreased expression (96):
CLUHP3 ZNF230 THOP1 TRMT2B NACA4P MGC12488 MAGEF1 CHRNB1 LYPD3 ZNF652 GPR39 SLC3A1 KLHL27 ZNF654 CLCN5 SCYL2 ZNF426 MBTPS2 KIAA0894 FKBP14 ZWILCH OSMR CD70 TIMM50 NAA15
MBTD1 CAPN15 CCNT1 BTF3P12 PLEKHA2 CCZ1B GLRB XPNPEP3 LIAS GTF3C4 IFT22 RFX7 FLRT3 CDH7 CPLANE1 ZNF665 LOC440434 RSRC1 LOC100286895 HELLS ZNF721 ADAM15 GINS4 FBXW12 NEAT1
USP5 FLCN ZNF587 RCAN3 H2AC18 NUDT6 ANXA10 AKR1B10 SYTL2 CPEB1 GUSBP3 FAM186A ZNF768 MFSD6 MFSD11 SEC61A2 RNF122 GTF2I RNF146 ASAP1-IT1 GALNT14 LRRC37A3 SUZ12P1 TEAD1 PRRG4
ZNF264 GTF2H3 XRCC2 DCAF16 ZNF160 MAP3K2 WNT7A RNF125 PDK1 ZNF675 ERN2 C1QTNF1 SMG1 MIS18BP1 PACSIN3 WHR1 FZD8 SERPINB2 C1R IFIT2 MVP

Gene list: ethotoin-4545
